Organism: Mus musculus
Source: Enrichr library Gene Perturbations from GEO
Set type: genes differentially expressed after knockdown, knockout, mutation or overexpression of the named gene
Resource: http://www.ncbi.nlm.nih.gov/geo/

Up-regulated or higher (373):
4930486L24Rik, Abca1, Abca9, Abcg1, Acp5, Adamtsl5, Adap2, Adcy6, Adcy9, Adgrg6, Adgrl2, Adgrl4, Adra2a, AF251705, Agpat3, Agpat5, Ahcyl2, Ahnak2, Akr1b8, Akt3, Aldh1b1, Alox12, Apobec1, Apoe, Arhgap12,
Arhgap10, Arhgap32, Arhgap5, Armcx1, As3mt, Atg4c, Atp6v0d2, Atp7a, AW112010, Axl, Bhlhe41, Bkgd, Bmp2, Bst1, C1qa, C1qb, C1qc, C1rb, Cacna1a, Cadm1, Casp12, Cav1, Cav2, Cavin2, Ccdc91,
Ccl1, Ccl2, Ccl7, Ccl8, Ccr5, Cd27, Cd300ld, Cd34, Cd38, Cd59a, Cdc14b, Cdcp1, Cdk14, Cds1, Cep70, Cfb, Clca1, Cldn12, Clmp, Clnk, Clu, Cmah, Colec12, Cpq, Crim1,
Crisp3, Crispld2, Csgalnact1, Ctsh, Ctsk, Ctsl, Cttn, Cxcl5, Cyp2j6, Cyp4v3, Dapk1, Ddx3y, Ddx60, Dhrs3, Dhx58, Dio2, Dlk1, Dntt, Dram2, Dzip3, Eda2r, Eif2s3y, Elovl7, Eng, Hlf,
Eps8, Epsti1, Erv3, Ext1, F11r, F7, Fabp4, Fam234b, Far2, Fblim1, Fbn1, Fbxo32, Fcgr1, Fcgr4, Flrt2, Flt3, Fnip2, Folr2, Fstl1, Fzd7, Gab1, Gask1b, Gbgt1, Gbp11, Gbp4,
Gbp6, Gbp8, Gbp9, Gch1, Gcnt2, Gdpd1, Gkap1, Gm12250, Gm5512, Gm7609, Gnb5, Gng11, Gp9, Gpam, Gpnmb, Gpr137b, Gprc5b, Gtpbp8, Gucy1a1, Gucy1b1, H2-M2, Hacd4, Hectd2, Herc6, Hes1,
Hilpda, Hk3, Hpgds, Hpse, Ifi202b, Ifi203, Ifi205, Ifi209, Ifi211, Ifi44, Ifi44l, Ifit2, Ifit3, Igf1, Igf2bp2, Iigp1b, Iigp1c, Il13ra1, Il15, Il1bos, Il20ra, Il7r, Insl6, Irak1bp1, Irf7,
Itga7, Itgax, Kcnj5, Kdm5d, Kdr, Lamtor3, Large1, Lgmn, Lhfpl2, Lipa, Lix1l, Lpl, Lrp1, Ly75, Ly86, Ly9, Mafb, Maoa, Mboat2, Mcpt2, Mdga1, Med12l, Meis1, Mertk, Mfge8,
Mfsd12, Mllt3, Mmp19, Mmp2, Mmrn1, Mn1, Mocs2, Mospd2, Mpeg1, Mr1, Ms4a4a, Ms4a4c, Ms4a6b, Ms4a6d, Ms4a7, Msr1, Mtrf1, Mx2, Mycn, Myct1, Myo1b, Myof, Myom1, Nos2, Nox1,
Npas2, Nrip1, Nrp1, Nrp2, Oas3, Oasl2, Osbpl1a, Pcsk6, Pde10a, Pde5a, Pde7b, Pdgfc, Pdpn, Penk, Pex11a, Pf4, Pgap1, Phf11a, Phf11d, Pid1, Pkdcc, Pkp2, Plaat3, Pld2, Plekhn1,
Plod2, Plpp3, Pls3, Plxdc1, Plxna1, Plxnb2, Pon3, Ppbp, Ppm1e, Ppp1r14c, Prkar2b, Prnp, Pros1, Prr5l, Prrg4, Psd3, Psen2, Pmp22, Qrfprl, Rab11fip5, Rab7b, Raet1b, Raet1e, Rag1, Ramp3,
Rasa4, Rasal2, Rcor2, Rfesd, Rgl1, Rhobtb3, Rhoc, Ro60, Robo1, Robo3, Rpap2, Runx1t1, S1pr1, Sbf2, Scamp5, Cd36, Scarf1, Sccpdh, Sdc1, Sdc3, Septin10, Septin8, Serpina3b, Serpinb10, Serpinb6a,
Serpine2, Serpini1, Sgcb, Sgce, Sh3rf1, Shtn1, Siglec1, Slamf1, Slamf7, Slamf8, Slc11a1, Slc14a1, Slc16a7, Slc22a3, Slc35d3, Slc36a2, Slc37a2, Slc39a2, Slc60a2-ps2, Slc9a9, Slfn1, Slfn4, Smpdl3a, Sntb1, Snx16,
Sos1, Spata6, Speer1m, Speer3, Srr, St8sia6, Stac2, Stox2, Stxbp4, Sucnr1, Svs4, Tbc1d19, Tbc1d7, Tcf7l2, Tek, Timp3, Tlr13, Tlr3, Tlr7, Tlr8, Tmeff1, Tmem106a, Tmem65, Tmem86a, Tmem87b,
Tnfsf9, Treml1, Treml6, Trib3, Trim30d, Trpc6, Ttc8, Tut4, Ube2e2, Uty, Vat1l, Vldlr, Wfdc17, Wt1, Xrcc5, Ypel2, Zcchc24, Zdhhc23, Zfp503, Zfp521, Zfp931, Zmym6, Zranb3

Down-regulated or lower (227):
1700020L24Rik, Abca13, Adam19, Adgre4, Prg3, Akr1c18, Alox15, Apol7c, Arhgap20, Arsb, Asb2, Asprv1, AY036118, Bank1, BC018473, BC100530, Bcl2l11, C5ar1, Ca1, Ca4, Camp, Ccdc80, Ccl17, Ccl22, Ccl24,
Ccl4, Ccr7, Cd2, Cd200r3, Cd200r4, Cd24a, Cd79a, Cd83, Cdh1, Cdh2, Cdkn2b, Ceacam10, Cemip, Chi3l1, Ciita, Clec12b, Clec4b2, Clec5a, Cma1, Cobl, Creb3l1, Crisp1, Csf1, Cstdc4, Ctse,
Cxcl10, Cxcr4, Cyp4f18, Cyp51, Cytip, Ddc, Dhcr24, Dnase2b, Dusp4, Dusp5, Ear1, Ear10, Ear12, Ear6, Edn1, Lbp, Elane, Epx, Ereg, Ets1, Fam107b, Fcmr, Fcnb, Fcrl1, Fdps,
Fgfr1, Fpr1, Fscn1, Gadd45a, Gapt, Gfod1, Gimap3, Gpr176, Gpr84, Gzmb, Gzmc, H1f1, H1f5, H2ac4, H2bc14, H2bc18, H2bc3, H2bc6, H2bc7, Havcr2, Hba-a1, Hbb-b1, Hbb-bt, Hdc, Hmgcs1,
Hp, HPVC-PS, Hsd11b1, Htr1b, Icosl, Ifitm6, Igfbp4, Igfbp5, Igk-V1, Igk-V28, Igkc, Igkj1, Igkv1-135, Igkv10-96, Igkv4-59, Igkv4-68, Igkv4-80, Igkv6-23, Igkv9-120, Ikzf2, Il13, IL1F9, Il1r2, Il4, Il4i1,
Il6, Insig1, Irf4, Itgb7, Itk, Klf5, Klrb1f, Kynu, Lcn2, Ldlr, Lif, Lipg, Lrg1, Lsp1, Ltb, Map3k6, Marchf3, Marcksl1, Mboat1, Mcpt4, Megf9, Hgf, Mir223, Mmp9, Mpo,
Mrgpra2a, Mrgpra6, Ms4a1, Ms4a3, Msmo1, Myo1d, Ncf1, Nedd9, Nlrp3, Ear2, Nrarp, Nrip3, Ocstamp, Olr1, Osm, P2ry10, Padi2, Padi4, Pclaf, Peg10, Peli1, Perp, Pglyrp1, Phlda1, Pira11,
Pou2af1, Prag1, Prg2, Prss34, Prtn3, Ptgs2, Pxdc1, Rasgrp4, Retnlg, Rflnb, Rhag, Rnf19b, Rny1, Rprm, S100a8, S100a9, Satb1, Scd1, Scin, Scn7a, Sdc4, Septin1, Septin5, Serpine1, Siglece,
Slc2a6, Slc40a1, Sorl1, Spata13, Spns3, Sprr2a2, Stfa1, Stfa2, Stfa3, Sytl3, Tagap, Tarm1, Tgm1, Thy1, Tiam1, Tnf, Tnfsf8, Tpsab1, Tpsb2, Trem1, Trem3, Trgv2, Trgv6, Txk, Uap1,
Upp1, Wfdc21

Gene set: Mn1 OE mouse GSE13189 sample 2305
Study: GSE13189
